CPC006 HA1E 24H-akt inhibitor x-24.0
Homo sapiens, Enrichr library LINCS L1000 Chem Pert

Set type: genes differentially expressed after treatment with a drug or compound
Resource: https://clue.io/

Up-regulated or higher (52):
- ACOX1 (acyl-CoA oxidase 1)
- ADAP1 (ArfGAP with dual PH domains 1)
- ADCY9 (adenylate cyclase 9)
- ALG12 (ALG12 alpha-1,6-mannosyltransferase)
- ALOX5AP (arachidonate 5-lipoxygenase activating protein)
- APOE (apolipoprotein E)
- ARHGAP28 (Rho GTPase activating protein 28)
- BATF (basic leucine zipper ATF-like transcription factor)
- BHLHE40 (basic helix-loop-helix family member e40)
- CA12 (carbonic anhydrase 12)
- CACYBP (calcyclin binding protein)
- CBFA2T2 (CBFA2/RUNX1 partner transcriptional co-repressor 2)
- CCDC144A (coiled-coil domain containing 144A)
- CCL17 (C-C motif chemokine ligand 17)
- CDK2 (cyclin dependent kinase 2)
- CDK2AP1 (cyclin dependent kinase 2 associated protein 1)
- CDS2 (CDP-diacylglycerol synthase 2)
- CHRDL1 (chordin like 1)
- CHRND (cholinergic receptor nicotinic delta subunit)
- CIZ1 (CDKN1A interacting zinc finger protein 1)
- CLASP2 (cytoplasmic linker associated protein 2)
- CLCN7 (Cl-/H+ antiporter 7)
- CLPX (caseinolytic mitochondrial matrix peptidase chaperone subunit X)
- CLTA (clathrin light chain A)
- CRISP3 (cysteine rich secretory protein 3)
- CRK (CRK proto-oncogene, adaptor protein)
- CTSE (cathepsin E)
- DLGAP1 (DLG associated protein 1)
- DLGAP4 (DLG associated protein 4)
- DNAJC9 (DnaJ heat shock protein family (Hsp40) member C9)
- DSG2 (desmoglein 2)
- ELP4 (elongator acetyltransferase complex subunit 4)
- EP400 (E1A binding protein p400)
- G3BP2 (G3BP stress granule assembly factor 2)
- GABPB1 (GA binding protein transcription factor subunit beta 1)
- GGTLC1 (gamma-glutamyltransferase light chain 1)
- GMNN (geminin DNA replication inhibitor)
- GNA15 (G protein subunit alpha 15)
- GNB5 (G protein subunit beta 5)
- GPR12 (G protein-coupled receptor 12)
- HTR5A (5-hydroxytryptamine receptor 5A)
- IL16 (interleukin 16)
- MSH6 (mutS homolog 6)
- NAXD (NAD(P)HX dehydratase)
- NOTCH1 (notch receptor 1)
- NTRK2 (neurotrophic receptor tyrosine kinase 2)
- PMAIP1 (phorbol-12-myristate-13-acetate-induced protein 1)
- PRPF4 (pre-mRNA splicing tri-snRNP complex factor PRPF4)
- RPL39L (ribosomal protein L39 like)
- SMC1A (structural maintenance of chromosomes 1A)
- STK10 (serine/threonine kinase 10)
- TBC1D1 (TBC1 domain family member 1)

Down-regulated or lower (30):
- ABCB6 (ATP binding cassette subfamily B member 6 (LAN blood group))
- ADRB2 (adrenoceptor beta 2)
- AKT1 (AKT serine/threonine kinase 1)
- ANK2 (ankyrin 2)
- ANXA11 (annexin A11)
- ARID5B (AT-rich interaction domain 5B)
- ASAP3 (ArfGAP with SH3 domain, ankyrin repeat and PH domain 3)
- ASRGL1 (asparaginase and isoaspartyl peptidase 1)
- BCLAF1 (BCL2 associated transcription factor 1)
- CCDC25 (coiled-coil domain containing 25)
- CDC42EP2 (CDC42 effector protein 2)
- CHI3L1 (chitinase 3 like 1)
- COL8A1 (collagen type VIII alpha 1 chain)
- CORIN (corin, serine peptidase)
- CYTL1 (cytokine like 1)
- DHRS2 (dehydrogenase/reductase 2)
- DR1 (down-regulator of transcription 1)
- DRAM1 (DNA damage regulated autophagy modulator 1)
- GULP1 (GULP PTB domain containing engulfment adaptor 1)
- HTR2C (5-hydroxytryptamine receptor 2C)
- HTR3A (5-hydroxytryptamine receptor 3A)
- ISL1 (ISL LIM homeobox 1)
- KCTD5 (potassium channel tetramerization domain containing 5)
- LOC220594
- LRRC15 (leucine rich repeat containing 15)
- ME2 (malic enzyme 2)
- MVB12B (multivesicular body subunit 12B)
- PPAT (phosphoribosyl pyrophosphate amidotransferase)
- PPP2R5D (protein phosphatase 2 regulatory subunit B'delta)
- XBP1 (X-box binding protein 1)
